Gene set: BRD-A70155556_NP-001236_MDST8_6.0_h_40.0_um
Species: Homo sapiens
Database: Harmonizome dataset LINCS L1000 CMAP Signatures of Differentially Expressed Genes for Small Molecules
Set type: small molecule perturbation
Association: gene-small molecule associations by differential expression of gene following small molecule perturbation
Measurement: gene expression by L1000 assay

Increased expression (65):
- 1060P11.3
- ADM (adrenomedullin)
- ALDH1A3 (aldehyde dehydrogenase 1 family member A3)
- ANGPT1 (angiopoietin 1)
- ARMCX2 (armadillo repeat containing X-linked 2)
- AZGP1 (alpha-2-glycoprotein 1, zinc-binding)
- BEX4 (brain expressed X-linked 4)
- CA12 (carbonic anhydrase 12)
- CACNA1A (calcium voltage-gated channel subunit alpha1 A)
- CAMK2N1 (calcium/calmodulin dependent protein kinase II inhibitor 1)
- CASP1 (caspase 1)
- CASP3 (caspase 3)
- CCNG2 (cyclin G2)
- COL1A2 (collagen type I alpha 2 chain)
- COLEC12 (collectin subfamily member 12)
- CSRP1 (cysteine and glycine rich protein 1)
- CTBP2 (C-terminal binding protein 2)
- DDX42 (DEAD-box helicase 42)
- DHRS2 (dehydrogenase/reductase 2)
- DLK1 (delta like non-canonical Notch ligand 1)
- FBXO11 (F-box protein 11)
- FLI1 (Fli-1 proto-oncogene, ETS transcription factor)
- GABRE (gamma-aminobutyric acid type A receptor subunit epsilon)
- GALNT3 (polypeptide N-acetylgalactosaminyltransferase 3)
- H2AC25 (H2A clustered histone 25)
- HDGFL3 (HDGF like 3)
- HMGCS1 (3-hydroxy-3-methylglutaryl-CoA synthase 1)
- HMOX1 (heme oxygenase 1)
- HOOK2 (hook microtubule tethering protein 2)
- HSPA1A (heat shock protein family A (Hsp70) member 1A)
- HTRA1 (HtrA serine peptidase 1)
- ID4 (inhibitor of DNA binding 4)
- IDI1 (isopentenyl-diphosphate delta isomerase 1)
- IKZF1 (IKAROS family zinc finger 1)
- INSIG1 (insulin induced gene 1)
- ITM2A (integral membrane protein 2A)
- KRT20 (keratin 20)
- LMO2 (LIM domain only 2)
- MAP7 (microtubule associated protein 7)
- MEF2C (myocyte enhancer factor 2C)
- MEOX2 (mesenchyme homeobox 2)
- MPPED2 (metallophosphoesterase domain containing 2)
- NEFH (neurofilament heavy chain)
- NETO2 (neuropilin and tolloid like 2)
- NLRP2 (NLR family pyrin domain containing 2)
- NPTX2 (neuronal pentraxin 2)
- NR4A2 (nuclear receptor subfamily 4 group A member 2)
- NTS (neurotensin)
- PEG10 (paternally expressed 10)
- PLSCR4 (phospholipid scramblase 4)
- RCBTB2 (RCC1 and BTB domain containing protein 2)
- SCG5 (secretogranin V)
- SEL1L3 (SEL1L family member 3)
- SERPINE2 (serpin family E member 2)
- SMC1A (structural maintenance of chromosomes 1A)
- SSBP2 (single stranded DNA binding protein 2)
- ST6GAL1 (ST6 beta-galactoside alpha-2,6-sialyltransferase 1)
- STK10 (serine/threonine kinase 10)
- TAL1 (TAL bHLH transcription factor 1, erythroid differentiation factor)
- TERF1 (telomeric repeat binding factor 1)
- TMSB15A (thymosin beta 15A)
- TSC22D3 (TSC22 domain family member 3)
- TSPAN6 (tetraspanin 6)
- UBE2J1 (ubiquitin conjugating enzyme E2 J1)
- XIST (X inactive specific transcript)

Decreased expression (61):
ACAA1 ADAMTS1 ALCAM APOD CCL18 CCL4 CD320 CDCA4 CDKN1B CFB COL3A1 CORO1A CTSK CXCL1 DCN DCXR DDX3Y DIPK1A DNAJC12 EIF1AY ERBB2 GABRP GLUL GNAI2 HBEGF
IFI44L IFIT1 IL1RN INHBA KDM5D KRT14 KRT5 LUM MBOAT7 MME NEBL NREP NRIP1 NUP210 OBSL1 OXTR PKIG PLAU PLTP POSTN PPIF PSD3 RAMP1 RCAN1 RGS4
S100A2 SERPINA1 SLC5A6 TCIM TCN1 TFPI TPSAB1 TPSB2 TYMP UCP2 VCAN
